Gene set: LJP009 HA1E 24H-GSK-1059615-0.12
Species: Homo sapiens
Database: Enrichr library LINCS L1000 Chem Pert
Set type: genes differentially expressed after treatment with a drug or compound
Resource: https://clue.io/

Up-regulated or higher (46):
- C2CD5 (C2 calcium dependent domain containing 5)
- MFAP2 (microfibril associated protein 2)
- PLSCR3 (phospholipid scramblase 3)
- COL11A1 (collagen type XI alpha 1 chain)
- COL8A2 (collagen type VIII alpha 2 chain)
- PLXNC1 (plexin C1)
- IQGAP1 (IQ motif containing GTPase activating protein 1)
- STON1 (stonin 1)
- TPP1 (tripeptidyl peptidase 1)
- COMP (cartilage oligomeric matrix protein)
- GNLY (granulysin)
- GREM1 (gremlin 1, DAN family BMP antagonist)
- THBS1 (thrombospondin 1)
- PPIC (peptidylprolyl isomerase C)
- SOCS2 (suppressor of cytokine signaling 2)
- MMP11 (matrix metallopeptidase 11)
- STAT4 (signal transducer and activator of transcription 4)
- FAP (fibroblast activation protein alpha)
- LRRC15 (leucine rich repeat containing 15)
- WDTC1 (WD and tetratricopeptide repeats 1)
- HOXA5 (homeobox A5)
- COL10A1 (collagen type X alpha 1 chain)
- GUCY1A1 (guanylate cyclase 1 soluble subunit alpha 1)
- GAS6 (growth arrest specific 6)
- SULF1 (sulfatase 1)
- BEX3 (brain expressed X-linked 3)
- ITGBL1 (integrin subunit beta like 1)
- PDGFD (platelet derived growth factor D)
- ASPN (asporin)
- SFRP4 (secreted frizzled related protein 4)
- SPRED2 (sprouty related EVH1 domain containing 2)
- GAS1 (growth arrest specific 1)
- GDF15 (growth differentiation factor 15)
- DNPH1 (2'-deoxynucleoside 5'-phosphate N-hydrolase 1)
- DEPP1 (DEPP autophagy regulator 1)
- ST3GAL5 (ST3 beta-galactoside alpha-2,3-sialyltransferase 5)
- P4HTM (prolyl 4-hydroxylase, transmembrane)
- INHBA (inhibin subunit beta A)
- HDAC6 (histone deacetylase 6)
- COL5A2 (collagen type V alpha 2 chain)
- CYTH1 (cytohesin 1)
- BGN (biglycan)
- MYO6 (myosin VI)
- SWAP70 (switching B cell complex subunit SWAP70)
- LIMS1 (LIM zinc finger domain containing 1)
- XIST (X inactive specific transcript)

Down-regulated or lower (86):
ACKR1, ACTG2, ADAMTS1, AGPAT5, AK4, ATP2B4, BASP1, BNIP3, C7, CA2, CADM1, CAPN6, CCND2, CD24, CD47, CD58, CFD, CHRDL1, COL9A3, COX11, CXCL6, CYP3A5, CYTL1, DLK1, DNAJB1,
DNAJB6, EAF2, EGLN3, EPHA3, F2RL1, FABP4, FABP5, FAM162A, FCGBP, FOXF1, GEM, GPI, GPX3, HIGD1A, HILPDA, HK1, HK2, HMGCS1, HSPA6, HSPB8, IGF1, IGFBP3, IGFBP4, IGL, ITM2A,
ITPR1, JPT1, KLF4, KRT15, LCP1, LMO4, LOC100505650, MAPKAPK5, MATN2, MFAP4, MTHFD2, NREP, ODC1, PAX8, PCOLCE2, PDGFRA, PFKP, PGAM1, PGK1, PGM1, PLPP3, PNP, PROM1, PSMD12, RNASET2,
SCGB2A2, SERPINA3, SLC16A3, SLC2A1, STC1, TF, TFRC, TGFBR2, TM4SF1, UQCRFS1, ZBTB35
